# CRCGN015_MCF10A.TP53.M_24H:F10

Organism: Homo sapiens
Source: Harmonizome dataset Carcinogenome Chemical Perturbation Carcinogenicity Signatures
Set type: small molecule perturbation
Association: gene-small molecule perturbation associations by differential expression of gene following small molecule perturbation
Measurement: gene expression by L1000 assay

cyclohexylamine.hcl 101.47 um perturbation at 24 h in MCF10A.TP53.M (Carcinogenome)

Increased expression (78):
- AGL (amylo-alpha-1,6-glucosidase and 4-alpha-glucanotransferase)
- CRELD2 (CRELD disulfide isomerase 2)
- LGMN (legumain)
- DENND2D (DENN domain containing 2D)
- SLC5A6 (solute carrier family 5 member 6)
- CCDC92 (coiled-coil domain containing 92)
- SNCA (synuclein alpha)
- PRR7 (proline rich 7, synaptic)
- TXNL4B (thioredoxin like 4B)
- USP7 (ubiquitin specific peptidase 7)
- SDF2L1 (stromal cell derived factor 2 like 1)
- DCUN1D4 (defective in cullin neddylation 1 domain containing 4)
- C5 (complement C5)
- HBA1 (hemoglobin subunit alpha 1)
- SPDEF (SAM pointed domain containing ETS transcription factor)
- TLK2 (tousled like kinase 2)
- ABHD6 (abhydrolase domain containing 6, acylglycerol lipase)
- PLEKHJ1 (pleckstrin homology domain containing J1)
- MANF (mesencephalic astrocyte derived neurotrophic factor)
- KIT (KIT proto-oncogene, receptor tyrosine kinase)
- ACSL6 (acyl-CoA synthetase long chain family member 6)
- CHCHD7 (coiled-coil-helix-coiled-coil-helix domain containing 7)
- SYK (spleen associated tyrosine kinase)
- GTPBP8 (GTP binding protein 8)
- PDIA4 (protein disulfide isomerase family A member 4)
- ANXA6 (annexin A6)
- PDIA6 (protein disulfide isomerase family A member 6)
- LYN (LYN proto-oncogene, Src family tyrosine kinase)
- DACT1 (dishevelled binding antagonist of beta catenin 1)
- SLCO1C1 (solute carrier organic anion transporter family member 1C1)
- MTUS2 (microtubule associated scaffold protein 2)
- PECR (peroxisomal trans-2-enoyl-CoA reductase)
- KDM3A (lysine demethylase 3A)
- BEX2 (brain expressed X-linked 2)
- SRC (SRC proto-oncogene, non-receptor tyrosine kinase)
- TMED9 (transmembrane p24 trafficking protein 9)
- NISCH (nischarin)
- TLR5 (toll like receptor 5)
- CYP27A1 (cytochrome P450 family 27 subfamily A member 1)
- CHI3L2 (chitinase 3 like 2)
- TMEM176A (transmembrane protein 176A)
- OR7A5 (olfactory receptor family 7 subfamily A member 5)
- ISOC2 (isochorismatase domain containing 2)
- GSTCD (glutathione S-transferase C-terminal domain containing)
- GSAP (gamma-secretase activating protein)
- ATP1B2 (ATPase Na+/K+ transporting subunit beta 2)
- FKBP10 (FKBP prolyl isomerase 10)
- PARN (poly(A)-specific ribonuclease)
- CTSO (cathepsin O)
- ZNF287 (zinc finger protein 287)
- EXOC2 (exocyst complex component 2)
- GDAP1 (ganglioside induced differentiation associated protein 1)
- CD302 (CD302 molecule)
- SIX6 (SIX homeobox 6)
- SCN1A (sodium voltage-gated channel alpha subunit 1)
- NAP1L2 (nucleosome assembly protein 1 like 2)
- GPRASP1 (G protein-coupled receptor associated sorting protein 1)
- TENM1 (teneurin transmembrane protein 1)
- DMAC2L (distal membrane arm assembly component 2 like)
- TIMP4 (TIMP metallopeptidase inhibitor 4)
- LPXN (leupaxin)
- PKIA (cAMP-dependent protein kinase inhibitor alpha)
- EPHA5 (EPH receptor A5)
- LAPTM5 (lysosomal protein transmembrane 5)
- DZIP3 (DAZ interacting zinc finger protein 3)
- PDE8B (phosphodiesterase 8B)
- DYNC1I1 (dynein cytoplasmic 1 intermediate chain 1)
- SHQ1 (SHQ1, H/ACA ribonucleoprotein assembly factor)
- CAPN6 (calpain 6)
- ELOVL2 (ELOVL fatty acid elongase 2)
- PPP1CC (protein phosphatase 1 catalytic subunit gamma)
- FOS (Fos proto-oncogene, AP-1 transcription factor subunit)
- TOX (thymocyte selection associated high mobility group box)
- LIFR (LIF receptor subunit alpha)
- RPS6KA1 (ribosomal protein S6 kinase A1)
- TEX10 (testis expressed 10)
- ARHGAP24 (Rho GTPase activating protein 24)
- MAP9 (microtubule associated protein 9)

Decreased expression (53):
- KIF14 (kinesin family member 14)
- ARPP19 (cAMP regulated phosphoprotein 19)
- NPDC1 (neural proliferation, differentiation and control 1)
- CHIC2 (cysteine rich hydrophobic domain 2)
- CDKN1B (cyclin dependent kinase inhibitor 1B)
- CD58 (CD58 molecule)
- NVL (nuclear VCP like)
- CLPX (caseinolytic mitochondrial matrix peptidase chaperone subunit X)
- STAT1 (signal transducer and activator of transcription 1)
- NGRN (neugrin, neurite outgrowth associated)
- ITPRID2 (ITPR interacting domain containing 2)
- TM9SF2 (transmembrane 9 superfamily member 2)
- PRCP (prolylcarboxypeptidase)
- RGS2 (regulator of G protein signaling 2)
- CAB39 (calcium binding protein 39)
- CAPN2 (calpain 2)
- TSG101 (tumor susceptibility 101)
- CNIH4 (cornichon family member 4)
- SLC3A2 (solute carrier family 3 member 2)
- NOP10 (NOP10 ribonucleoprotein)
- FBXO28 (F-box protein 28)
- PIEZO1 (piezo type mechanosensitive ion channel component 1 (Er blood group))
- TINF2 (TERF1 interacting nuclear factor 2)
- DEGS1 (delta 4-desaturase, sphingolipid 1)
- CDC42BPB (CDC42 binding protein kinase beta)
- SAR1B (secretion associated Ras related GTPase 1B)
- CDKN1C (cyclin dependent kinase inhibitor 1C)
- SLC1A5 (solute carrier family 1 member 5)
- MRPL18 (mitochondrial ribosomal protein L18)
- CYBRD1 (cytochrome b reductase 1)
- KIF23 (kinesin family member 23)
- ATP6V0B (ATPase H+ transporting V0 subunit b)
- SEC24C (SEC24 homolog C, COPII component)
- ADIPOR1 (adiponectin receptor 1)
- REXO2 (RNA exonuclease 2)
- TRIB3 (tribbles pseudokinase 3)
- CYTH2 (cytohesin 2)
- ETFA (electron transfer flavoprotein subunit alpha)
- AGAP1 (ArfGAP with GTPase domain, ankyrin repeat and PH domain 1)
- CLDN4 (claudin 4)
- RPS5 (ribosomal protein S5)
- SLC27A2 (solute carrier family 27 member 2)
- RAMP3 (receptor activity modifying protein 3)
- DCTN6 (dynactin subunit 6)
- ULBP2 (UL16 binding protein 2)
- ASPM (assembly factor for spindle microtubules)
- ATP11B (ATPase phospholipid transporting 11B (putative))
- GRWD1 (glutamate rich WD repeat containing 1)
- RHOB (ras homolog family member B)
- RAB9A (RAB9A, member RAS oncogene family)
- REEP5 (receptor accessory protein 5)
- CERS2 (ceramide synthase 2)
- IMP4 (IMP U3 small nucleolar ribonucleoprotein 4)
